Gene set: CPC007 A375 24H-BRD-K18595892-10.0
Species: Homo sapiens
Database: Enrichr library LINCS L1000 Chem Pert
Set type: genes differentially expressed after treatment with a drug or compound
Resource: https://clue.io/

Up-regulated or higher (101):
ABHD5 ABL1 ACBD3 ADAM20 AKIRIN2-AS1 AKR1A1 AKR1C2 ALDH1A3 ALDH3A2 AMOT ANXA2P1 ANXA2P2 ARHGAP28 ASAP2 BATF BZW1 CA12 CACNA1D CACNB2 CACYBP CAPN9 CBFA2T2 CCL8 CD6 CDC20
CDK10 CDK2 CDK4 CDS2 CEP57 CEP68 CEP97 CFAP45 CHMP2B CHRDL1 CHRND CIAPIN1 CIZ1 CLCN7 CLPX CLTA CLU COPS7B COPS8 CR2 CREBL2 CRISP1 DBP DCAF6 DCPH1
DLGAP1 DLGAP4 DNAJC9 DNMT3L DSG2 DUSP22 ECEL1 EDA EDNRB EHBP1 EIF5A ENSA EP400 EPPK1 EPRS1 EPS15L1 ETF1 ETS2 FTSJ1 GHR GMNN GNAI3 GPR12 GRAMD2B GUCY1B1
GUCY1B2 HLA-DMB IGFBP1 LDAH MAP2K2 MEIS3P1 MIA2 MSH6 MTMR7 MX2 NAXD NBR1 NCAPD2 NCR3 NOLC1 NOTCH1 PLCL2 PLEKHH3 PRDM16 PRKCI PTK2B SMC1A TENT4A TMEM106C TRIM2
TSPOAP1

Down-regulated or lower (32):
EID1, AGRN, GNAS, REX1BD, PNLIPRP2, FAM234B, APOL1, EPS8, ATP5MJ, KLK8, CD163, GABBR1, PMP22, NPBWR2, PMPCA, DFFB, INTS15, CTTN, WASHC3, EPHB1, ATG9A, HNRNPH2, PPP2R5A, NR2F6, ARL3,
ASB4, GCAT, ST3GAL6, PHC1, MBNL1, ITGB3, CCDC81
